CBFB
Homo sapiens, CM4AI KOLF21J CRISPRi Gene Perturbation Atlas, Harmonizome

Up-regulated genes (212):
PTH1R, SLC22A7, MOV10L1, TNFRSF11A, COA3, CSF2RB, MYH13, CATSPERT, SHROOM4, HAUS5, FOXR1, RINL, AHCYL1, MS4A6E, PPP1R14D, USH1G, ADAM7, SCGN, AQP1, FGF3, NLRP11, IL23R, TMEM176B, SHOX, MSMP,
ELOVL3, GSTA3, CNTNAP5, WDFY4, APOC2, GOLGA8K, CD84, PDK4, PRH2, ITIH6, GBP6, KCNRG, RANBP9, RDH8, CYP26B1, ISX, SPON2, HEATR9, OR51M1, CCDC197, ZNF20, AADACL3, PPP1R27, HMGB4, NPY2R,
CCNA1, IL12RB1, ASGR2, OSR2, LST1, C3orf80, ADRA1B, CD300LF, UNC45B, U2SURP, TRIM55, CHRNA6, KLHL31, OSTN, PSD2, HOXB7, SLC51A, RASA4B, CSF3R, CFAP61, TDO2, CATSPERZ, CHRDL2, BCL2L15, IL25,
MS4A18, RHOXF2, CTXND1, CA5A, ADHFE1, NUTM2F, GBP4, DUSP11, PDE6A, SLC22A24, IBSP, STAB1, REP15, AKR1B15, KCMF1, LPAR5, ACKR1, TMEM50A, TLK2, HSD11B1L, CTSO, APLF, ISL2, PEX2, LMNTD1,
ATCAY, NUGGC, TRAF3IP3, C1QTNF1, OR51B5, SH3YL1, LRRC74A, SLC6A12, TRIM17, STYXL2, OXT, KCNA3, FAM9B, FAM167A, SLC5A7, EMCN, SAMD15, CPLX4, FBXO47, IHO1, CYP2W1, DYNLT4, AFM, REL, ZNF831,
KCNS2, FGFBP1, H2BC5, NUTM2G, EDN3, GSC2, TSSK1B, SPACA5, NAT16, DLK2, NLRP2B, PTTG2, IRGM, CDH10, OAS3, FGF2, RIMBP2, PRRX1, PRB1, H3-5, DMBX1, LYL1, LBX2, MPPED2, CLRN1,
EVPLL, LRTM2, SLC22A25, CDH17, HRH1, C20orf144, MYADML2, RELT, TMEM156, CSNK2A3, OR10G3, C10orf53, KCNJ16, TAGLN, PCDH11X, KRT17, C9orf152, EMC7, OPRK1, SFTPB, EPHB4, GDF6, MS4A4A, CYP4Z1, PRICKLE4,
ADAM8, TEX35, IMPG1, C16orf78, SLC51B, TRPM8, NBPF12, IWS1, H4C8, MIP, DNAJC5B, ABCA13, CELA2A, ICAM5, ODAPH, CIMIP2C, CLUL1, FAM240C, IL9R, MBOAT4, LYSMD3, EBF3, DPPA4, SLC39A12, POU3F2,
PLA2G2C, CPB2, FRG2C, ADORA3, CA6, INHA, CNTF, COX4I2, DMTN, NDUFB2, SCNN1B, MUC5AC
